STK33 knockdown 96h PC3
Homo sapiens, Enrichr library L1000 Kinase and GPCR Perturbations

Set type: genes differentially expressed after knockdown, knockout, mutation or overexpression of the named gene
Resource: https://clue.io/

Up-regulated or higher (300):
IQCH, GPR39, ZNF839, ANKMY1, LRP2BP, CFAP68, MLLT10, MTRF1, KLRA1P, TP73, ADGRB3, TMOD2, GRIP1, ZFP36L1, WNT2B, RPL10, SLC25A6, TPT1, L3MBTL1, MRPS18C, LOC100130354, CHRM5, IKZF2, RBM5, MGC13053,
SLC4A10, SLC66A3, HDAC6, KIAA1654, RAB9BP1, ICOSLG, GABRR1, PAFAH2, CLUL1, H4C2, SLC9A7, MCPH1, DRD2, KIAA0319, FAM135A, CRYBA2, KIF24, PLEKHH3, PIK3R2, RGS7, CYP19A1, RIPPLY3, PDE6A, PDYN, PDCD2,
ZNF460, H3C1, GNAT1, LRRC37A4P, CTRL, CTCF, LATS1, SHANK1, NAT8B, THAP9, EFHC2, IQSEC3, ZSWIM1, GRM5, GP9, ZNF225, ABCC9, RPL13A, GRIN2B, LY6G5C, RUBCN, SLC25A21, ICAM5, HOXD12, USP27X,
OSGEP, H4C1, ATXN7L1, ZC2HC1C, VPS28, NIPAL3, GLP2R, CCDC88C, KCNC4, PKD2L2, PITPNM3, FGD1, NOL10, GP5, PURG, KIAA0408, NDUFAF5, MAP2K7, YY2, SOX30, GRIN1, PIN1P1, CELA3B, VWA7, RIPK1,
SPIN2A, LTC4S, TCF3, KLHL11, ATF5, GZMM, IQSEC2, SIX3, MTRF1L, GNAL, RSPH14, OR7E24, MEAK7, CTNNBIP1, TBC1D2B, CELA2A, ACR, ELOA2, RPS20, ENTREP2, CACNA1A, AVPR1A, BMP3, CELA2B, GEMIN8,
DOP1B, TECTA, LOC389906, OR10H2, DTX3, PTGDR, DOT1L, KEAP1, WASHC5, CFAP43, TLL1, C2CD3, LOC257152, CACNA1C, FN3K, MAPRE3, CDH8, GRM7, MLNR, PNLIPRP1, XYLB, PMFBP1, MTMR7, ZNF287, RAD17,
ZNF74, PPP1R37, RBM10, MPIG6B, TIGD6, TAS2R10, H2BC17, EPB41L5, ZNF335, FBXO4, STRN4, RGS9, NEU2, MLL4, F2RL2, ZXDB, PMCH, DENND5B, LINC02249, SPPL2B, ZZEF1, MTSS2, ZNF345, BTC, SERGEF,
STAMBPL1, H2BC15, TUBA1C, H2AC18, CYRIB, AJAP1, HTR4, ANGEL1, TMEM242, GAGE1, NFATC1, ZNF549, ZNF556, CFTR, POFUT2, PSG3, LOC100505870, SARDH, PLA2R1, CNR1, ITGB3, GP6, ZNF780B, H2BC11, ZBTB3,
STK16, PRMT8, GRIA3, LOC100506162, MRTFA, GPR85, MTHFS, OTOF, RNF32, NPAS3, CDADC1, TAS2R3, FLJ13224, B3GALT5, CD28, OR11A1, MTMR3, RIN1, N4BP2L1, H3C12, H2AC16, FAM86C1P, RANBP3, DCC, IGH,
CERNA1, MOS, GPR6, PPP6R2, RFX1, FBXW10B, RAB40AL, C2orf72, MLLT1, CLDN11, SPIDR, TMC7, PCDHB8, ZNF224, CASP6, ST8SIA3, GTPBP10, TREH, E2F2, H4C4, MECP2, FFAR3, KIF26B, LOC100131532, KLHL9,
TRIM3, AKT2, CNKSR2, PCDHA6, H4C6, ZNF710, CYP2U1, NOX3, CTRB2, ZFP30, SMG9, LOC100127886, NOP16, NDST3, PPARA, TRD, ZNF440, PDIA2, CYP2R1, FOXB1, DUSP21, EPB41L4A, USP2, CBFA2T2, HTR6,
GTPBP1, H4C7, ANO2, QTGAL, ZNF407, SNTG2, CDX2, ASMTL-AS1, FGF20, HIF1AN, CUZD1, GTF3C5, CCNK, WSCD2, CPT1A, SLC68A1, IFNW1, PNLIPRP2, GLRA1, DRD1, FOXC2, ATXN3L, C14orf93, ZNF214, OR2F2

Down-regulated or lower (300):
GLP1R, AVP, ATP8B3, KCNJ5, HTR5A, TSPY1, ASCL3, HLA-DOA, KLK15, SPART, TNP1, FOXL1, KRT85, TBX10, LOC51145, LUZP2, HOXC11, PRKAA2, KLHL29, CCHCR1, PLA2G3, CHRNB3, CRHR1, DMC1, KIAA0509,
MKRN7P, SLC17A1, ZNF324B, OR7C2, NUDT7, ZFR2, MTOR, FAM182B, LOC100507009, BTBD1, LOC730227, KCNA2, CYLD, AKIRIN2-AS1, KLF8, RNF126P1, KLHL1, HYDIN, RPS16, EPHA5, HIVEP3, MINAR1, IGHG1, CCKAR, GPR50,
ADAM3A, KIR2DS3, UBQLN3, NPY6RP, AMELY, COQ8B, GPR52, AMELX, ARHGAP28, CTNNA3, SLC39A2, GLRA2, SLC14A2, COL4A3, ADAM5, CDK2, QPCTL, TRADD, OR1F1, GRM2, HNRNPA2B1, RBMY2FP, TLR8, SYCP1, ENTPD6,
RFX3, RGR, ADPRH, OR10C1, DCLK2, LOC100130331, ZNF484, CCDC70, HYAL4, MBOAT7, ARR3, ZNF408, TSSK1B, PLAC4, IFNA17, BTBD7, PBOV1, GCN1, TMEM151B, PGRMC1, CYP51A1, RPGRIP1, ZNF280B, OR1A1, DLGAP2,
TCP10L3, S1PR2, PTTG2, KRT38, RPL8, SYPL1, CST8, PRKACG, TNR, RRH, ZNF208, EFR3B, NECTIN1, IBTK, CDK3, TSSK2, DDR1-DT, IFNA4, EBLN2, UBB, KRTAP1-3, NAALADL1, CHRNE, IGSF9B, RORB,
LOC145678, VENTXP1, LINC00837, SETD3, KIR3DL3, KIF13A, PRM2, IL18BP, KCNA10, ZSCAN5A, SART3, APOL5, ZNF197, GSN-AS1, MOSPD2, LENEP, CFAP46, H2AP, PRM1, HECW1, CR1, USP49, HRH4, RHO, CCDC7,
TBR1, IFNA21, TBX6, THRB, GAPDH, MATN1, ATP1A3, ZSCAN12, TAAR3P, ADAM20, HCRTR2, AURKC, NOCT, OPN1SW, KIR2DL5A, PPFIA2, ZIC4, ALOX12P2, RGS6, BTG4, GPR135, RXFP3, BAIAP2L2, CACNG1, GPR75,
ODF1, PRPS1L1, ZNF442, HTR7P1, TNFSF11, TUBA8, FDFT1, CNGB3, RGSL1, DUX4L8, CCZ1, ZNRF4, CSNK1G1, C11orf16, TNP2, WNT1, RBBP9, CYLC2, OR2B6, GAL3ST1, KIR2DL2, AAK1, ACTN3, TTTY2, LPAL2,
IFNA10, LAMA1, FAM224A, SVEP1, FDPS, HCN4, FAM163A, SHCBP1L, SIGLEC7, PREX2, DNAH2, TAS2R14, ITSN2, FBXO24, PCDHB1, SPX, CCR4, EPO, OR52A1, GTPBP4, ZNF518A, WASHC4, L2HGDH, CNGB1, IL5RA,
OR5I1, CYLC1, KIR2DS5, EDA, LCOR, HIF3A, CYP2A7P1, TRPM1, PRKG2, MTNR1A, PRY, C3orf36, RPS3A, BRD7P3, MT4, BPY2, ACBD3, GPR37L1, NAG18, MCF2, KCNA6, EFNA5, ACTL7B, SCNN1G, ADAM18,
TACR3, WRNIP1, POU4F3, GSTT4, TBX5, GPR45, TEX13A, ULK4, KIR3DX1, GJB4, ACTG1, SCAND2P, TEX13B, KIF25-AS1, SIRPB1, SEC24D, FKBP15, SYP, GNRHR, CATSPERG, RTEL1, INSL6, TUB, KCNK13, OR10H1,
MFGE8, PKD2L1, SLC8A1, IFNA2, OR1F2P, GNAT3, SLC25A30, PDHX, ACSBG2, ACRV1, RBMXL2, GPR21, PFKFB4, MS4A5, IFNA6, GJD2, ADGRE3, UBC, MAST1, MAG, SCIN, MIER2, AFF2, OPRM1, MVK
